Gene set: Toll-Like Rewires Atp-Citrate Lyase GSE129497 2
Species: Mus musculus
Database: Enrichr library RNAseq Automatic GEO Signatures Mouse
Study: GSE129497
Set type: genes differentially expressed between conditions of a GEO RNA-seq study

Up-regulated or higher (250):
Il4ra, Fbxl5, Hif1a, Lyn, Lcp2, Fam177a, Appl1, Notch1, Milr1, Igsf6, Mapkapk2, Nampt, Marchf1, Cd274, Parp14, Mmp12, Dnajc1, Msr1, Pim1, Tle3, Rnf149, Flrt3, Slc2a1, Slc16a3, Nfkbia,
Snx10, Edn1, Mmp14, Eea1, Fmnl2, Cybb, Agtrap, Calcrl, F11r, Flt1, Lcn2, Sod2, Ptpn12, Lmo4, Gspt1, Tpm4, Kmt5a, Mki67, Tasl2, Pid1, Cebpd, Gadd45b, Ifi203, Ptpn1, Gda,
Malt1, Il1b, Eif1a, C3, Klf7, Pirb, Sh3bgrl2, Ppp1r15b, Znrf1, St3gal1, Irak3, Picalm, Gbp5, Gm16867, Clec4e, Fcgr2b, Gbp2, Ptpre, Fosl2, Tab2, Tnip1, Etf1, Tnip3, Ifrd1, Zbtb7a,
Slc44a1, Abcc1, Mapk6, Pde4b, Foxp1, Alcam, Kpna3, Denr, Stk40, Ctsc, Orai2, Lztfl1, Casp4, Slamf7, Nr3c1, Ptgs2, Dram1, Eeig2, Rnd1, Nrp2, Map4k4, Rassf4, B3gnt2, Fam241a, Ikbke,
Gbp7, Slfn2, Icam1, Slc15a3, Cpd, Fnbp1l, Ca13, Lilrb4a, Il1rn, Srgn, N4bp1, Tet2, Birc3, Pla2g4a, Marcks, Ampd3, Rab11fip1, Cflar, Spaca6, Slc39a14, Myo10, Alas1, Pstpip2, Lcp1, Samsn1,
Chic2, Cdkn1a, Eif1, Rap2c, Plek, Larp1, Dusp16, Ift57, Procr, Sdc4, Cemip2, Klf6, Src, Cav1, Myadm, Atp6v1e1, Ubash3b, Clic4, Txnrd1, Gas7, Kctd12, Acod1, Fus, Sla, Rab32,
Aff1, Slc31a1, Ptges, Cxcl2, Serp1, Nfkb1, Dst, Rhoq, Zfand3, Hk2, Nlrp3, Ifi211, Abca1, Filip1l, Ifih1, Adgrl2, Adora2b, Ppp4r2, Tnfrsf1b, Zc3h12c, Hsp90aa1, Zc3h12a, Tax1bp1, Hipk2, Lrrc59,
Gpd2, Tes, Spata13, Prdx5, Snx18, Vcan, Mtdh, Ago3, Ppfibp1, Tnfaip2, Mmp13, Clec5a, Il27, Sfpq, Slco3a1, Eif2s2, Tnfaip3, Prkar2b, Dcbld2, Acsl1, Ccl9, Mapkbp1, Rab10, Hivep3, Ezr,
Slc11a2, Cd40, Ptprj, Hcls1, Slc7a11, Cp, Slc4a7, Ets2, Il17ra, Septin11, Pfkfb3, Socs3, Agfg1, Traf1, Rgl1, Baz1a, Ehd1, Slc7a1, Slc7a2, Abracl, Sgms1, Zfand5, Tuba4a, Saa3, Hivep2, Gk,
Tma16, Mafg, Spryd7, Eif4g2, P2ry2, Syk, Rap1b, Tfec, Stat3, Rbpj, Psd, Nfkbiz, Clec4d, Cers6, Mndal, Notch2, Plagl2, Ext1, Mthfd2, Jak2, Slc31a2, Gsr, Gbp3, Cd44

Down-regulated or lower (250):
6430548M08Rik, Abcd2, Adap2, Agap1, Ahnak, AIM1, Ank, Ap1s2, Aph1c, Apobec1, Arhgap18, Arhgap22, Arhgap25, Arhgef6, Arl4c, Asph, Atad2, Atf3, Atm, Atp13a2, Atp6v0a1, B3gnt8, BC005537, Bin2, Bltp2,
C3ar1, Ccnd1, Ccpg1, Cd180, Cd300lb, Cd72, Cd84, Cdca7l, Cdk19, Celf2, Cep164, Cep250, Cerk, Cgnl1, Chd9, Cirsr, Cnnm2, Cnnm3, Cnpy4, Cpt1a, Crebrf, Crot, Cttnbp2nl, Cx3cr1, Cyren,
Dapk1, Dennd4c, Dgkd, Dhrs3, Dhrs7, Dnmt1, Dock2, Dock8, Dpcd, Dusp3, Dync2i1, E2f2, Ebpl, Ehd4, Eid1, Elf1, Enc1, Epb41, Erp29, Evi2a, Evl, Fam111a, Fam168a, Fblim1, Fbxl20,
Fcgr1, Fgd4, Fli1, Fos, Frmd4a, Fstl1, Fuca1, Rufy3, Galc, Galnt2, Galnt7, Gas6, Gcnt1, Gga2, Gla, Glul, Gm10521, Gng2, Gpnmb, Gpr65, Gtf2i, H2ac25, H2az2, Hacd4, Haus8,
Hdac5, Herc3, Hip1, Hpgd, Hpgds, Igf1, Igfbp4, Il18bp, Il7r, Inpp5d, Irag2, Itga6, Itm2b, Itpr2, Ivns1abp, Jmjd1c, Kcnn4, Kctd12b, Kif13b, Kitl, Klhl6, Lair1, Lbh, Ldlrap1, Lhfpl2,
Lig1, Lipa, Lonrf3, Lpar6, Lpin2, Lpl, Lrrc20, LTO1, Mafb, Mbnl1, Mbnl2, Mef2c, Mertk, Metrn, Mfsd12, Mfsd6, Mgat5, Mtss1, Mxd4, Mxi1, Myo18a, Myo1e, Myo1f, Myo5a, Nav1,
Nav2, Ncapg2, Nceh1, Ncor2, Nfic, Nlrp1b, Tec, Nrp1, Nsd2, Nt5dc2, Numa1, Ophn1, Osbpl8, Otulinl, Paox, Paqr7, Parp1, Pcmtd1, Pcmtd2, Pcp4l1, Pcyox1, Pdcd4, Pde3b, Peak1, Pgm2l1,
Phactr2, Pik3r1, Pitpnc1, Plcb2, Plekhm1, Plekho1, Pparg, Ppp3ca, Ptpra, Rab7b, Rad50, Rap2a, Rasa3, Rasgrp3, Rassf2, Rassf3, Rcbtb2, Retreg1, Rgs18, Rgs2, Rnasel, Rnf128, Rnf150, S1pr1, Sdccag8,
Sema4d, Serpinb6a, Sesn1, Setd7, Sgsh, Ski, Rfc1, Slc29a3, Slc37a2, Slc43a2, Lat2, Smarca2, Snx30, Snx5, Specc1, Sptbn1, Srpk2, Stard9, Swap70, Syne1, Tcf7l2, Tgfbr1, Timp2, Tle1, Tm6sf1,
Tmem37, Tmx4, Tnrc6b, Trem2, Trim37, Tspan18, Tut4, Ulk2, Utrn, Uvrag, Vegfa, Vgll4, Vps13c, Vsir, Vwa5a, Wwp1, Xpc, Ylpm1, Ywhah, Zbtb38, Zdhhc14, Zfp36l1, Zfp36l2, Zfp704, Znrf2
